Smarca4 DEPLETION mouse GSE5371 sample 747
Mus musculus, Enrichr library Gene Perturbations from GEO

Study: GSE5371
Set type: genes differentially expressed after knockdown, knockout, mutation or overexpression of the named gene
Resource: http://www.ncbi.nlm.nih.gov/geo/

Up-regulated or higher (184):
Omt2b Oosp1 Clu Unc50 S100a6 Anp32b Ermp1 Ldhb Rpl4 Gm5526 Mmp11 S100a11 Rpl14 Gm5805 Bpgm Npm1 Spin1 Bfsp1 Rgs2 Efemp1 Nckap1 Tsc22d1 Pramel26 Nupr1 Cav1
LOC100503055 Dtx2 Hint1 Lgals1 6430710C18Rik Ubb-ps Rps3a1 Gm10268 Srgn Snhg6 Zfp352 Rpl13 Gja1 Zfp979 Omt2a Pcolce H1f2 Phc2 Akr1a1 Fbxw24 Ndfip1 Inha Vim Actg1 Cited2
Nrn1 Cop1 LOC630855 Pacsin2 Oas1d Hspd1 Htra1 Idh1 Marchf5 Gnai1 Cdc42se2 Rpl28 3930401B19Rik Rpl3 Gdf9 LOC100503721 Rapgef2 Gm4076 Rps18 Rpl32 Gm10335 Pttg1 Serpine2 Ube2d2a Laptm4b
Khdc1b LOC100044627 Bex4 E430024C06RIK Rpl34 Pigp Gm10709 Cct2 C78339 Actb Timp1 Ier3 Tesc Rpl22l1 Hspa8 Fam199x Rpl35a Oog1 Tpt1 Rplp1 Rpl36 Bcl2l10 B2m Rpl38 Fam220a
Sgk1 Fdx1 Rps18-ps6 Rpl27a Lgals3 Tmx1 Ephx2 Gm2a Hsd3b1 Ndufa1 Ccdc6 Rpl7a Eif4g2 Slc45a3 Scd2 Gm19579 GM11237 Rpl5 Rps11 Gm12191 Bex3 Tuba1a Akr1cl Alyreffm10 Lsm14b
1200015M12Rik Gsto1 Haus4 AU020206 Atp5pf Rps27a Rps27rt Rpl11 Serpinb6a Rps23 Ninj1 Rps12 Spp1 Ssr3 Elmod2 Hadh Rgcc Cpa1 Nfkbia Gm13363 Ptp4a2 Cpe Uqcrb Rplp2 Zfp600
Atp5mc3 Hsp90b1 Tceal9 Zar1 Rpl13a Rpl23a Tuba1b Rpl27 Mettl9 Adh1 Gm12508 Rpl7 Evi5 Ppic Fos Rpl36a Akr1c18 Nlrp5 Rpl26 Gm8225 Mt2 LOC100048552 Yap1 Lamtor3 Pramel25
Bod1 Obox2 Grn Misfadt Stbd1 Fh1 Oaz1 Rack1 Chchd10

Down-regulated or lower (416):
Rhpn2, Gm1965, Akr1b1, Bzw1, Ppp2cb, Stx5a, Cdk8, Rps27l, Rrs1, Tsc22d2, Ice1, Obox1, Ywhaq, Haspin, Kpna3, Obox3, Hnrnpab, Nlrp4f, Shroom4, Tiparp, Pnma5, Mtmr14, Mcm2, Abhd4, Btg4,
Nap1l1, Rnf11, Npl, Slc6a7, Med31, Ezh2, Gm7969, Timm23, Casp8ap2, Cdipt, Ramac, Csnk1g3, Fbxo15, Ppp1r12a, Kdm2b, Nfya, Acat1, Gm9790, Hhex, Mad2l1bp, Mat2b, Ndel1, Fmr1nb, Nxt1, Calm2,
Tgds, Oog3, Zfp560, Dppa2, Sumo2, Pramel6, Cdo1, Srpk1, Mki67, Fundc1, Ciao2b, Rrm2, Syf2, Usp16, Plac8, Hpf1, Eif5a, Vps26a, Cnpy4, Ubald2, Ddx39a, Thap11, Zc3h14, Sap30, Gcsh,
Dek, Hdac1, Birc3, Mad2l1, Ngdn, Dppa5a, Cstf2t, H3f3b, Cox6a1, Cox5a, Tomm20, Asf1b, Cnep1r1, Cdca8, Ube2g1, Trim75, Kcnk6, Pla2g4c, Calcoco2, Mael, Nek2, Timd2, Mak16, Eif3i, Fbxo5,
Cdca5, Ctps1, Snrpe, Cttnbp2nl, Nup62, Tcl1b3, Umodl1, Ythdc1, Ccna2, Bend3, Gm4802, Tipin, Mpc1, Sap18b, Mier3, Gm8203, Nexn, Polr1h, Dnajb9, Eef1a1, Nup35, Dnaja2, Rab38, Prame62, Rnf125,
Dynll2, Gm7056, Nudt4, Spry4, Elp5, Parp12, Gmnn, Uba2, Eif2s3x, Tfb2m, Rps29, Snu13, Pacrgl, Msl3, Eif2b4, A730082K24Rik, Ngly1, Cdt1, Abhd17b, Pabpc4, Ranbp9, Mbd3l2, Mospd1, Zscan5b, Taf5,
Gm6788, Gm11545, Trim43a, Cenpa, Gm4850, Utp14b, Sesn2, Oser1, Dynll1, Tacc2, Dkc1, Prc1, Hirip3, Incenp, Selenos, Clns1a, Elobl, 2810408I11Rik, Slc25a14, Rnf185, Snx9, Cript, Uba3, Zfp296, Tcstv6a,
Alppl2, Pcbp1, Kif22, Tm2d3, Obox5, Ift43, Elof1, Ythdf2, Plk4, Fhod3, Hmgn5, LOC100041885, Ahsa1, Rpl31-ps12, Duxbl1, Ero1a, Cdk2ap1, Aggf1, Pabpn1, Sumo1, Xpnpep1, Hax1, Cul4b, Triobp, Trim61,
Mphosph6, Ccz1, Wsb1, Itgb1bp1, Cmas, AU046084, Pramel38, Abt1, AF067063, Fbxo33, Aldh9a1, Polr2c, AA545190, Rbm38, Cdk1, Dr1, Znhit6, Dppa4, Kpna2, Rbm7, Wdr43, Sap130, Abhd6, Tjp1, Snx3,
Myom2, Grsf1, Nufip1, Rasa2, U2af2, Tcea1, Pim3, Rpia, Psat1, Rfpl4b, Ei24, Gpn3, Platr30, Rpl39l, LOC664787, Gkap1, Ung, Tcl1b1, Gdap2, Prps1, Gm8801, Gm1995, Atp1b3, AA414992, Gsk3a,
Paip2, Tiprl, Actr3, Nme2, Gm11517, Ccnb1, Atp6v0c, Fbxo11, Dusp14, Nlrp14, Rdh10, Dnajc8, Bag5, Eif6, Fmn2, Osbpl2, E2f5, Ccdc186, Rfpl4, LOC100045866, Hprt1, Zbtb35, Obox6, Afap1l2, Fdft1,
Ncoa3, Ndrg4, Polr2b, Xlr4c, Insm1, Rps6-ps4, Kmt2c, Mkrn2, Amd1, Tcl1b4, AI987944, Rimkla, Nlrp4g, Arl3, Srsf1, Vil1, Gm6176, Gda, Ubtfl1, Guca1a, Thap12, Tbc1d15, Psenen, Brca2, Srp14,
Rpl17, Tcstv3, Gm2101, Hnrnpul2, Trim28, Ctcf, Mdm4, Glrx5, Crxos, Gpd1l, Fbxo8, Gdap1, Zmpste24, GM3601, Med30, Tiam1, Carmil1, LOC100504949, Ooep, Akap8, Rell1, 2410004B18Rik, Gm11544, Nup214, Rnpc3,
Eif1ad8, Lmo1, Vapa, Spdl1, Cdr2, Cnot2, Ep300, Spz1, C87414, Gm10857, Csrnp2, Zfp982, Cry1, Sgo1, Atp6v0e, Kti12, Sqle, H2-Q7, Emc3, Slbp, Ehbp1, Klhl12, Cnot6l, Ntan1, Uba52,
Polr2f, Trir, Arhgap20os, Ddhd1, Gpbp1, Map1lc3a, Capza1, Immp1l, Ddias, Vdac3, H2az1, Pdxk, Serp1, Larp4, Poldip3, Eif3j1, Fam241b, Csnk1a1, Prr13, Prpsap1, Usp46, Snapc2, Magoh, Taf9, Arid1a,
AU040096, Fam98b, Pramel7, Glul, Ccndbp1, Hmgcs1, Zfyve21, Mis18a, Larp1b, Timm17a, Foxj3, Tubb2b, Tor1a, Fmnl3, Eef2k, Hmgb3, LOC100503301, Ccne1, Uso1, Snrpc, Golga5, Slc34a2, Klhdc3, Ube2a, Akirin2,
Gdi2, Zfp280b, Rnf4, Ptges3, Cth, Senp3, Suz12, Siva1, Cs, Smarcd2, Lrrc40, Eif2b1, Pld1, Ampd3, Pnp, Rras2
